Organism: Homo sapiens
Source: Enrichr library Proteomics Drug Atlas 2023
Set type: proteins whose abundance changes after treatment with a compound
Resource: https://www.nature.com/articles/s41587-022-01539-0

Up-regulated or higher (146):
- ABCC5 (ATP binding cassette subfamily C member 5)
- ABRAXAS1 (abraxas 1, BRCA1 A complex subunit)
- ACSL1 (acyl-CoA synthetase long chain family member 1)
- ADIRF (adipogenesis regulatory factor)
- AGFG2 (ArfGAP with FG repeats 2)
- ALDH8A1 (aldehyde dehydrogenase 8 family member A1)
- ALG12 (ALG12 alpha-1,6-mannosyltransferase)
- AMDHD1 (amidohydrolase domain containing 1)
- ANKRD22 (ankyrin repeat domain 22)
- ANTXR1 (ANTXR cell adhesion molecule 1)
- APBB1 (amyloid beta precursor protein binding family B member 1)
- ARFGEF3 (ARFGEF family member 3)
- ARL13B (ARF like GTPase 13B)
- ATP6V1F (ATPase H+ transporting V1 subunit F)
- BCKDK (branched chain keto acid dehydrogenase kinase)
- BMP2K (BMP2 inducible kinase)
- BRD3 (bromodomain containing 3)
- CA13 (carbonic anhydrase 13)
- CACNB3 (calcium voltage-gated channel auxiliary subunit beta 3)
- CALB2 (calbindin 2)
- CALM2 (calmodulin 2)
- CAPN6 (calpain 6)
- CDC25B (cell division cycle 25B)
- CDC26 (cell division cycle 26)
- CDC34 (cell division cycle 34, ubiquitin conjugating enzyme)
- CHCHD4 (coiled-coil-helix-coiled-coil-helix domain containing 4)
- COBLL1 (cordon-bleu WH2 repeat protein like 1)
- CORO2B (coronin 2B)
- CPEB4 (cytoplasmic polyadenylation element binding protein 4)
- CREG1 (cellular repressor of E1A stimulated genes 1)
- CRTC1 (CREB regulated transcription coactivator 1)
- CRYBG1 (crystallin beta-gamma domain containing 1)
- CYB5A (cytochrome b5 type A)
- CYBRD1 (cytochrome b reductase 1)
- DAB2 (DAB adaptor protein 2)
- DHRS2 (dehydrogenase/reductase 2)
- DPYSL2 (dihydropyrimidinase like 2)
- DPYSL5 (dihydropyrimidinase like 5)
- DUSP22 (dual specificity phosphatase 22)
- ENPP1 (ectonucleotide pyrophosphatase/phosphodiesterase 1)
- EPHA4 (EPH receptor A4)
- FAM171A2 (family with sequence similarity 171 member A2)
- FARP1 (FERM, ARH/RhoGEF and pleckstrin domain protein 1)
- FARP2 (FERM, ARH/RhoGEF and pleckstrin domain protein 2)
- GALNT3 (polypeptide N-acetylgalactosaminyltransferase 3)
- GLA (galactosidase alpha)
- GON7 (GON7 subunit of KEOPS complex)
- GPC4 (glypican 4)
- GRAMD1A (GRAM domain containing 1A)
- GRHL2 (grainyhead like transcription factor 2)
- HECA (HECA ribonucleoprotein granule regulator)
- HERC1 (HECT and RLD domain containing E3 ubiquitin protein ligase family member 1)
- HIPK2 (homeodomain interacting protein kinase 2)
- HLA-B (major histocompatibility complex, class I, B)
- HMGN3 (high mobility group nucleosomal binding domain 3)
- HMGN4 (high mobility group nucleosomal binding domain 4)
- HMGN5 (high mobility group nucleosome binding domain 5)
- HOXA9 (homeobox A9)
- HPCAL4 (hippocalcin like 4)
- HSBP1 (heat shock factor binding protein 1)
- IFIH1 (interferon induced with helicase C domain 1)
- IGFBP2 (insulin like growth factor binding protein 2)
- INVS (inversin)
- JPT1 (Jupiter microtubule associated homolog 1)
- KIZ (kizuna centrosomal protein)
- LINS1 (lines homolog 1)
- LYPLA2 (lysophospholipase 2)
- MACO1 (macoilin 1)
- MAP2 (microtubule associated protein 2)
- MAPT (microtubule associated protein tau)
- MARK4 (microtubule affinity regulating kinase 4)
- MED8 (mediator complex subunit 8)
- MIPOL1 (mirror-image polydactyly 1)
- MYCBP (MYC binding protein)
- MYORG (myogenesis regulating glycosidase)
- MYZAP (myocardial zonula adherens protein)
- NARF (nuclear prelamin A recognition factor)
- NDEL1 (nudE neurodevelopment protein 1 like 1)
- NT5E (5'-nucleotidase ecto)
- NUCB1 (nucleobindin 1)
- NUCB2 (nucleobindin 2)
- NUDT6 (nudix hydrolase 6)
- OSBPL6 (oxysterol binding protein like 6)
- OTULINL (OTU deubiquitinase with linear linkage specificity like)
- PAIP2 (poly(A) binding protein interacting protein 2)
- PBX3 (PBX homeobox 3)
- PDE2A (phosphodiesterase 2A)
- PECR (peroxisomal trans-2-enoyl-CoA reductase)
- PFN2 (profilin 2)
- PHC1 (polyhomeotic homolog 1)
- PIP4P2 (phosphatidylinositol-4,5-bisphosphate 4-phosphatase 2)
- PKHD1L1 (PKHD1 like 1)
- PLA2G6 (phospholipase A2 group VI)
- PLCL2 (phospholipase C like 2)
- PLEKHF2 (pleckstrin homology and FYVE domain containing 2)
- PLPP3 (phospholipid phosphatase 3)
- POLA2 (DNA polymerase alpha 2, accessory subunit)
- POLR1D (RNA polymerase I and III subunit D)
- PRKCB (protein kinase C beta)
- PRR36 (proline rich 36)
- PTPRU (protein tyrosine phosphatase receptor type U)
- RAB3A (RAB3A, member RAS oncogene family)
- RAD52 (RAD52 DNA repair protein)
- RAET1G (retinoic acid early transcript 1G)
- RAMAC (RNA guanine-7 methyltransferase activating subunit)
- RASSF3 (Ras association domain family member 3)
- RCBTB1 (RCC1 and BTB domain containing protein 1)
- REEP1 (receptor accessory protein 1)
- RPS6KA2 (ribosomal protein S6 kinase A2)
- SC5D (sterol-C5-desaturase)
- SDHAF3 (succinate dehydrogenase complex assembly factor 3)
- SEPTIN3 (septin 3)
- SH3BGRL2 (SH3 domain binding glutamate rich protein like 2)
- SIAE (sialic acid acetylesterase)
- SLC2A13 (solute carrier family 2 member 13)
- SLC35A4 (solute carrier family 35 member A4)
- SLC71A2 (solute carrier family 71 member 2)
- SNCA (synuclein alpha)
- SNX24 (sorting nexin 24)
- SORBS1 (sorbin and SH3 domain containing 1)
- SPRED2 (sprouty related EVH1 domain containing 2)
- SRGAP3 (SLIT-ROBO Rho GTPase activating protein 3)
- SRPX (sushi repeat containing protein X-linked)
- SRR (serine racemase)
- SS18 (SS18 subunit of BAF chromatin remodeling complex)
- SUPT7L (SPT7 like, STAGA complex subunit gamma)
- SYN2 (synapsin II)
- SYT7 (synaptotagmin 7)
- TMCC3 (transmembrane and coiled-coil domain family 3)
- TMEM200A (transmembrane protein 200A)
- TMSB10 (thymosin beta 10)
- TMX3 (thioredoxin related transmembrane protein 3)
- TPM3 (tropomyosin 3)
- TPPP (tubulin polymerization promoting protein)
- TRIM15 (tripartite motif containing 15)
- TVP23C (trans-golgi network vesicle protein 23 homolog C)
- VEZT (vezatin, adherens junctions transmembrane protein)
- VMP1 (vacuole membrane protein 1)
- WDR45B (WD repeat domain 45B)
- ZBTB43 (zinc finger and BTB domain containing 43)
- ZFP36 (ZFP36 zinc finger CCCH-type)
- ZNF57 (zinc finger protein 57)
- ZNF624 (zinc finger protein 624)
- ZNF700 (zinc finger protein 700)
- ZNRF2 (zinc and ring finger 2)
- ZSCAN25 (zinc finger and SCAN domain containing 25)

Down-regulated or lower (145):
ACYP2, ALDH3B1, ANKRD13D, ANKRD2, ANKRD24, ANKRD26, AP1S2, ARHGEF3, ATE1, BBS9, BCL7B, BSG, BTBD1, CAV1, CAV2, CC2D2A, CCNQ, CDK18, CDPF1, CELSR1, CHKB, CINP, CLN3, COA7, CREBZF,
CSTB, DDX60, DNAH1, DOCK9, DOP1A, DST, DUOX1, ELAC1, ELK1, ERAP1, FKBP1A, FLNA, FOXRED2, FUNDC1, FZR1, GALNT5, GATD1, GJB3, GLMP, GNAI1, GPN3, GTF3C6, HIPK1, HS6ST2, HYAL2,
ID1, IFRD1, IGFBP6, IP6K2, IQCE, KIAA1586, KITLG, KMT2B, LHPP, LRRC7, MAP3K20, MEST, MIDN, MKX, MRAS, MSANTD3, MYBPC2, MYNN, MYO15A, NCSTN, NEK4, NFE2L3, NLRP1, NR1D2, OMA1,
PCGF3, PIP, PKD2, PLIN2, PLSCR1, PRKAG1, PRKRIP1, PRKX, PRMT6, PSEN2, PTBP2, PTPN21, PTPRB, RAB27B, RBM42, RBM48, RCHY1, RIOX1, RNF141, RNF149, RPP21, RUNDC1, SAMD12, SCARA3, SEL1L3,
SETD5, SLC1A3, SLC25A30, SLC38A2, SLC5A3, SLC6A8, SON, SPAG17, SPATA33, STEAP3, SUCO, SVIP, SYDE1, TADA2B, TBP, TFCP2L1, TGIF1, TLR3, TMCO4, TMEM64, TRAM2, TRIM7, TRPM7, TSLIG3C, TTC17,
TTC9, TTLL4, TTN, UBE2Q2, UQCR10, USP43, VIM, WHAMM, WWC3, XPO6, ZBED5, ZG16B, ZNF195, ZNF22, ZNF316, ZNF324, ZNF337, ZNF362, ZNF749, ZNF766

Set: Fumitremorgin C
